# CPC014 PC3 6H-BRD-U33728988-10.0

Organism: Homo sapiens
Source: Enrichr library LINCS L1000 Chem Pert
Set type: genes differentially expressed after treatment with a drug or compound
Resource: https://clue.io/

Up-regulated or higher (109):
ABCF2, ADAM11, ADAMTS7, AFP, AGK, AGRN, ALDOC, ALG8, AMACR, AMDHD2, ANKRD10, ANKRD2, AP2S1, ARHGEF17, ARID4B, ATF5, ATP11A, ATP1A1, ATP2B1, ATP2C1, ATXN10, AURKA, BAG4, BAZ2A, BHLHE40,
C11orf71, CACNG4, CACNG5, CALCRL, CALML3, CALU, CALY, CAPN10, CAPN9, CARMIL1, CASP6, CAV2, CBFA2T2, CCDC59, CCDC6, CCKBR, CD33, CD3G, CD4, CEBPD, CEP76, CHD8, CLN8, COA1, CTRL,
DENR, DKK3, DNAH6, DRD1, EIF1AX, EMC7, ERAP1, ERG28, FBXO9, FFAR2, FST, GABRA3, GABRB3, GOLGA2, GPR107, GUF1, GYS1, HAVCR1, HK1, ITCH, JPT2, KBTBD11, KBTBD2, KCNJ1, KIAA0753,
KIF20A, KIF2C, KIF5C, LDB1, LINC00472, LRPAP1, MAP3K7, MFSD1, NABP1, NALF2, NOS3, NR1H2, NRSN2, NRTN, ODAD2, PHKB, PLEKHH3, PRCP, PRKCI, PTMA, PTPN21, RARB, S100A13, SIGLEC8, SMNDC1,
SORBS3, SPAG7, SPICE1, SYK, TAF1D, TBC1D31, TFDP1, TRAPPC3, ZNF329

Down-regulated or lower (72):
- ACAA1 (acetyl-CoA acyltransferase 1)
- ACAD8 (acyl-CoA dehydrogenase family member 8)
- ADAMTS8 (ADAM metallopeptidase with thrombospondin type 1 motif 8)
- ADH5 (alcohol dehydrogenase 5 (class III), chi polypeptide)
- ADRA1A (adrenoceptor alpha 1A)
- APBA1 (amyloid beta precursor protein binding family A member 1)
- APC2 (APC regulator of Wnt signaling pathway 2)
- ASRGL1 (asparaginase and isoaspartyl peptidase 1)
- ATP2A3 (ATPase sarcoplasmic/endoplasmic reticulum Ca2+ transporting 3)
- CCDC7 (coiled-coil domain containing 7)
- CD163 (CD163 molecule)
- CD86 (CD86 molecule)
- CEP68 (centrosomal protein 68)
- CLU (clusterin)
- COL18A1 (collagen type XVIII alpha 1 chain)
- COL8A1 (collagen type VIII alpha 1 chain)
- COPB2 (coat protein complex I subunit beta 2)
- CORIN (corin, serine peptidase)
- COX7C (cytochrome c oxidase subunit 7C)
- DDR1 (discoidin domain receptor tyrosine kinase 1)
- DHRS2 (dehydrogenase/reductase 2)
- DNMBP (dynamin binding protein)
- DNPH1 (2'-deoxynucleoside 5'-phosphate N-hydrolase 1)
- DPY19L2P2 (DPY19L2 pseudogene 2)
- DPYD (dihydropyrimidine dehydrogenase)
- EED (embryonic ectoderm development)
- ENSA (endosulfine alpha)
- EPB41L1 (erythrocyte membrane protein band 4.1 like 1)
- ETHE1 (ETHE1 persulfide dioxygenase)
- GABRR2 (gamma-aminobutyric acid type A receptor subunit rho2)
- GAPDH (glyceraldehyde-3-phosphate dehydrogenase)
- GNG11 (G protein subunit gamma 11)
- GRID2 (glutamate ionotropic receptor delta type subunit 2)
- GRIN2C (glutamate ionotropic receptor NMDA type subunit 2C)
- GYG2 (glycogenin 2)
- HBS1L (HBS1 like translational GTPase)
- HHEX (hematopoietically expressed homeobox)
- HLA-DMA (major histocompatibility complex, class II, DM alpha)
- HSPH1 (heat shock protein family H (Hsp110) member 1)
- IFI44L (interferon induced protein 44 like)
- IFNA2 (interferon alpha 2)
- IGHM (immunoglobulin heavy constant mu)
- IQCC (IQ motif containing C)
- ITSN1 (intersectin 1)
- JMJD7 (jumonji domain containing 7)
- KNOP1 (lysine rich nucleolar protein 1)
- LAMP5 (lysosome associated membrane protein 5)
- LINC01565 (long independently transcribed non-coding RNA 1565)
- MACF1 (microtubule actin crosslinking factor 1)
- MAPKAPK2 (MAPK activated protein kinase 2)
- MBD2 (methyl-CpG binding domain protein 2)
- MBNL1 (muscleblind like splicing regulator 1)
- MCOLN1 (mucolipin TRP cation channel 1)
- MELK (maternal embryonic leucine zipper kinase)
- MIA2 (MIA SH3 domain ER export factor 2)
- NREP (neuronal regeneration related protein)
- NUP133 (nucleoporin 133)
- OTOF (otoferlin)
- PHC1 (polyhomeotic homolog 1)
- PHGDH (phosphoglycerate dehydrogenase)
- PKLR (pyruvate kinase L/R)
- PLEKHM1 (pleckstrin homology and RUN domain containing M1)
- PRB1 (proline rich protein BstNI subfamily 1)
- PSMC6 (proteasome 26S subunit, ATPase 6)
- PSPN (persephin)
- QTGAL (queuosine-tRNA galactosyltransferase)
- RBMS1 (RNA binding motif single stranded interacting protein 1)
- SMC4 (structural maintenance of chromosomes 4)
- SPDL1 (spindle apparatus coiled-coil protein 1)
- TRIM2 (tripartite motif containing 2)
- ZNF451 (zinc finger protein 451)
- ZNF586 (zinc finger protein 586)
